Organism: Homo sapiens
Source: Enrichr library RNAseq Automatic GEO Signatures Human
Set type: genes differentially expressed between conditions of a GEO RNA-seq study

Up-regulated or higher (250):
ABCC8, AC000095.9, ACSL6, ACTL6B, ADCYAP1R1, AGAP2, AJUBA, ALMS1, AMOTL2, ANKRD1, ANKS1B, AOC2, AOC3, AP3B2, APLP1, ARNT2, ASNSP1, ASTN1, ATP2B3, ATP6V1G2, BDNF, BEX1, BICDL1, BIRC6, BMERB1,
BORCS7-ASMT, BSN, CABP7, CACNG7, CAMKV, CARMIL2, CCDC184, CCK, CCN3, CCNA1, CCT7, CD34, CDR1, CELF3, CELSR3, CEMIP, CEND1, CFAP210, CGA, CGB7, CHGA, CHGB, CHL1, CHRNA4, CKMT1A,
CKMT1B, CNIH2, CNRIP1, COL20A1, COL5A3, CORO1A, CPLX1, CPLX2, CPNE4, CPT1C, CRABP1, CRMP1, CSMD2, CTD-3138B18.4, CYP1A1, CYP27B1, DAB1, DDR2, DECR2, DGKI, DISP2, DLGAP3, DNAH17, DNER, DPYSL4,
DRAXIN, DRC5, DRD2, DUSP26, DYSF, EML6, ENHO, EPHB6, ESRRB, EXOC6B, FADS1, FAIM2, FAM131B, FAT4, FBLL1, FBXO41, FNDC5, FRMPD2, GABRA5, GALNT8, GAP43, GDAP1L1, GLI1, GOLGA6L6, GOLGA7B,
GPR158, GRIK3, GRIN2C, GRIP2, HBA1, HECW1, HHIP, HPCAL4, HSPB8, IL3RA, INHBE, INPP5D, IQSEC2, KCNA2, KCNH4, KCNJ14, KCNK10, KCNMA1, KCNQ2, KIAA0408, KIF5A, KIF5C, KRT222, L1CAM, LIF,
LMTK3, LSAMP, MAGEH1, MAP1A, MAP2, MAP6, MAPK8IP1, MAPK8IP2, MC1R, MCAM, MGARP, MGAT3, MGAT5B, MIGA1, MMP2, MMP24, MPPED1, MTCL3, N4BP2, NALCN, NAP1L3, NECTIN4, NFASC, NIM1K, NKX1-2,
NLRP1, NMNAT2, NOTCH3, NOVA2, NPIPB6, NR1D1, NRBP1, NRXN2, ODAD3, OLFM1, OR7E125P, OSTN, PALM3, PCSK1, PDZD4, PGR, PHF21B, PHLDA3, PIANP, POLN, PPFIA2, PPP1R15A, PRAF2, PROX1, PSD,
PSD2, PSMB9, PTBP1, PTPRO, PTPRZ1, RAB39B, RAPGEF3, RGS7, RP11-566K11.2, RP3-403A15.5, RPL22L1, RPL23AP45, RSPO2, RTN1, RUNDC3A, RYR2, SARM1, SCAMP5, SCG3, SCN3B, SCN4B, SCN8A, SEC61A2, SEMA6B, SEZ6,
SEZ6L, SGIP1, SH2D3C, SLC24A2, SLC24A4, SLC2A3, SLC4A8, SLC6A17, SLC8A2, SLITRK5, SNCB, SPCS2P4, SPNS2, SPRED3, STMN3, STMN4, STX1B, STXBP5L, SYN1, SYNE1, SYNGR3, SYP, SYT11, SYT14, SYT2,
SYTL5, TLL1, TMEFF2, TMEM132B, TMEM145, TMEM26, TMEM59L, TOMM34, TRIM67, TSPAN7, TSSK2, TTC9B, TUBB3, UBE2L6, UNC13A, UNC5A, UNC79, VAT1L, VSTM2B, WDR43, WFIKKN1, XKR7, XRCC6P1, ZDHHC22, ZNF365

Down-regulated or lower (250):
AARS1, AC009133.22, ACY1, ADAM10, ADAMTS1, AL354822.1, AL589743.1, ANTXR2, APBB2, APOBEC3B, APOLD1, ARK2C, ARL5A, ARRDC3, ATF5, ATP2B4, ATP5PF, ATXN1, B3GALNT1, BACE2, BCKDHB, BCL11B, BCL2, BMPR2, BRMS1L,
C11orf96, C14orf93, C17orf58, C1RL, C5orf15, C6orf120, CALD1, CAPN5, CD59, CDCP1, CDH3, CDIPT, CDS2, CEBPE, CHST11, CLDN7, CLIC4, CLTB, COCH, COL14A1, COL4A1, COL4A5, CPLANE2, CPT2, CSE1L,
CSPG5, CSRP2, CTSB, CTSZ, CXCL12, CYB561, CYP1B1, DDX5, DECR1, DERL1, DESI1, DHTKD1, DUXAP9, DVL1, EEF1AKMT3, EFNB2, EGLN3, ENDOD1, EPDR1, ERLIN2, ERO1A, EXTL3, F8A1, F8A3, FHAD1,
FHL2, FLG, FSTL1, GAL, GALE, GALNT6, GDNF, GGACT, GK, GLA, GLB1L, GM2A, GNAL, GPC3, H6PD, HAUS4, HGSNAT, HLA-DRB1, HMGN2, HOMEZ, HOXA13, HOXA6, HSPB1, ICMT, IFI30,
IGFBP5, IGFBP7, IGFBPL1, IL17D, ISM1, ITGA2, ITGA6, ITGB1, KAZN, KCTD12, KHNYN, KLHL15, LAMA3, LAMC2, LAMTOR5, LDHD, LEPROT, LGMN, LHFPL2, LMLN, LPAR3, LRRC3, LYRM9, M6PR, MAP7D2,
MAPKAP1, MBTPS1, MEIOC, MEIS3P1, MESD, MFAP2, MFN1, MFSD1, MID1, MLLT11, MMAB, MMP15, MNX1, MPZL3, MR1, MRPL36, MT-ATP6, MT-ATP8, MT-CO2, MT-CO3, MT-CYB, MT-ND2, MT-ND5, MTATP6P1, MTRNR2L12,
MYOM2, NCKAP1L, NCSTN, NDRG1, NDUFA9, NETO2, NFKBIA, NID2, NKX2-1, NPTX2, OLFML2A, OTUB2, P2RX5, PAMR1, PAPLN, PAPSS2, PARK7, PAX9, PBXIP1, PCLAF, PDPN, PFN2, PIEZO2, PIGN, PIGV,
PLA2G12A, PLA2G4A, PLAT, PLBD2, PLOD2, PODXL, POU2AF3, PRKCH, PRSS12, PTX3, RAB17, RAC2, RBFA, RBP7, RCC2, RNF128, RPLP1, RSRP1, RWDD2B, SALL3, SCARA5, SDF2L1, SELENBP1, SFRP1, SHISA2,
SLAIN1, SLC15A1, SLC16A9, SLC25A1, SLC2A1, SLC6A6, SLIT2, SMOC1, SPAG6, SPINT2, SPTSSA, SSH3, SSR4P1, STARD3NL, STK40, STS, STX2, STYX, SUMO3, SURF4, TANC1, TENM1, TGFBR3, TIAM1, TIMP3,
TMEM191C, TMEM245, TMEM248, TMEM41A, TMEM50A, TMEM51, TMEM9B, TMT1A, TPD52L1, TPP1, TRIM66, TSPAN12, TSPO, TSPOAP1, VAMP3, VANGL1, VAV1, VGLL4, VMA21, XK, ZBED1, ZCCHC12, ZCCHC9, ZNF532, ZNF664

Gene set: Event Amplifies Evolutionary Vertebrates GSE69656 1
Study: GSE69656
